# Pasireotide (acetate)_NCI-H460

Organism: Homo sapiens
Source: Harmonizome dataset Tahoe Therapeutics Tahoe 100M Perturbation Atlas
Set type: drug perturbation
Association: gene-drug perturbation associations by differential expression of gene following drug perturbation
Measurement: gene expression by RNA-seq

Pasireotide (acetate) perturbation in NCI-H460 cell line (Tahoe Therapeutics)

Increased expression (100):
ASPH, RPS6, GAPDH, SPTBN1, DST, HSP90B1, MYOF, EEF1A1, HSP90AB1, DYNC1H1, EPB41L3, HSPD1, KYNU, GBE1, TRIO, MCL1, EFNA5, NPM1, HSP90AA1, PRRC2C, RPL19, HSPA8, TXNRD1, NAMPT, EZR,
PABPC1, PM20D1, BASP1, COL8A1, RPL3, HNRNPA2B1, TPM3, EIF3A, COL5A2, SAMD4A, HNRNPA1, ESYT2, EEF2, SH3KBP1, MKI67, EEF1G, DCBLD2, IGFBP3, PDLIM5, LAMC1, RPS8, AHNAK, TGFBR1, RGS2, GRAMD1B,
CXCL8, APLP2, VIM, GDA, BNIP3, CENPF, COL4A6, INHBA, KTN1, RPS4X, HNRNPU, UBC, RAB3B, LIMCH1, RASSF8, FLNB, ENO1, FN1, ANXA1, ELL2, PGK1, TMSB10, HERC4, CTSC, MYH9,
CANX, ADARB2, SFTPA2, RPL12, DNAJC5, IFIT3, RPL23, MSN, RPLP1, EIF4B, BZW1, GNAS, GOLGA4, RPS2, CDH11, RPS27, ATP2B1, OGA, SPTAN1, MFF, PKM, WWTR1, IQGAP1, EIF4A1, YBX1

Decreased expression (100):
PDE4D, PDE3A, NALF1, CDH13, SMYD3, PLCB1, SPOCK1, RBMS3, DPP10, KIAA0825, ADGRD1, WARS1, NCKAP5, CTNND2, SOX6, PTPRM, SLC7A2, HLA-B, ZC3HAV1, BCAS3, PCDH15, CD55, CADM2, SCN3A, PBX1,
CACNA2D3, PDE10A, TTC28, SCD, GNGT1, AUTS2, PDE1C, UNC5D, RPS24, SLC7A11, PRSS23, SEMA3D, RANBP17, DLGAP1, TPT1, SHANK2, SLC25A37, AEBP2, NCAM2, PCDH9, RBM47, FSTL4, SLC16A6, ANK3, GRB10,
FOXC1, THSD4, PDE1A, AOPEP, DHRSX, PRKN, PAPPA, CTSD, ZBTB20, CUX1, TBC1D19, DNAH14, THSD7A, TRMT11, GNS, ENOSF1, TCF12, PRG2, RTN1, RPL9, LAMA5, CDH19, GABRE, KCNE4, CACNB2,
SVIL, DDX60, PDE7B, MAML2, CPED1, IMMP2L, ADGRB3, DNAH11, RPS6KC1, SAR1A, OSMR, STXBP5, EPHA5, VDAC1, CNOT2, SLC8A1, RPH3AL, RHOH, CDK17, ZNF407, S100A6, IER3, ITGB8, STX8, ZMYND8
